Set: Downregulated Influenza Pa-X Ribonuclease GSE120183 1
Species: Homo sapiens
Database: Enrichr library RNAseq Automatic GEO Signatures Human
Study: GSE120183
Set type: genes differentially expressed between conditions of a GEO RNA-seq study

Up-regulated or higher (250):
AARS2, ABC7-42404400C24.1, AC027612.4, ACAP3, ADCY6, ADGRG1, ADGRL2, ADRA1B, AFG3L1P, AGAP6, AKAP1, ALS2CL, AMPD2, ANKLE2, ANLN, ARFRP1, ARHGAP23, ARHGEF17, ARHGEF5, ARID3A, BAZ1A, BCHE, BLMH, BMP1, BMS1,
BRD9, C21orf58, CALML4, CARD10, CASP9, CAVIN3, CCDC57, CCNL2, CDC42EP1, CDH24, CENPT, CEP131, CEP152, CFAP45, CHAF1A, CHD4, CHST11, CHTF18, CKAP4, CLASRP, CLIP1, CLK1, CLSTN3, COL27A1, COL4A1,
CPSF4, CRABP2, CRACR2A, CREBZF, CSRNP1, CTNNA1, CYLD, CYP1B1, DAPK1, DBN1, DDX11, DDX12P, DDX51, DDX55, DHRS3, DMPK, DYRK4, EGF, EHBP1L1, ENGASE, EPB41L2, ESPL1, FAM156A, FGFRL1, FLNB,
FLNC, GALNT16, GALNT9, GPRC5B, GRIN2D, GSTM3, GXYLT1, HAPLN3, HDAC7, HHIPL1, HOGA1, HOXA3, HPCAL1, HTRA3, ID1, IFFO2, IGF2BP2, IGFBP6, IKBIP, ING5, ITFG2, ITGA5, JCAD, JUNB, KIF18B,
KLF4, KMT5C, KRI1, KRT7, LFNG, LHX1, LIMA1, LMNB1, LTB4R, LTB4R2, LTBP3, LTBP4, MAN2C1, MAPK8IP3, MCAM, MELTF, MFAP2, MICALL2, MIDN, MLLT6, MNAT1, MPP3, MPRIP, MSLN, MSRB3,
NAA40, NCBP3, NCOR2, NECTIN4, NEK3, NEURL4, NID1, NOP58, NPTX1, NUMBL, OGFOD3, OSBPL7, P2RY2, PC, PDE11A, PDGFC, PDLIM7, PFKFB3, PHLDB1, PIF1, PILRB, PITPNM2, PLAT, PLEK2, PLEKHA7,
PNN, PNPLA2, POGLUT3, POLE, PREX1, PSPC1, PYCARD, RAD51AP1, RAD9A, RAI1, RARB, RBM39, RCOR2, RDX, RHOU, RND3, RNF207, RP11-22B23.1, RTEL1, RYR1, SAMD9, SAMD9L, SART3, SDC4, SDR42E1,
SEC14L2, SEPTIN9, SERPINB9, SERPINF1, SERPINH1, SFRP4, SGSH, SH2B1, SH3BP2, SHPK, SLC16A3, SLFN13, SMARCD1, SMG5, SNRNP70, SRSF5, STARD8, TAF1C, TCHP, TES, TMEM120B, TMEM184A, TNS2, TONSL, TROAP,
TRPM6, TSPAN9, TUBGCP6, UBTF, UHRF1, VSIR, WDR90, XRCC1, ZBTB17, ZCCHC24, ZFP3, ZFP36, ZGPAT, ZNF134, ZNF136, ZNF185, ZNF197, ZNF202, ZNF22, ZNF229, ZNF256, ZNF276, ZNF28, ZNF304, ZNF345,
ZNF350, ZNF384, ZNF418, ZNF468, ZNF496, ZNF530, ZNF542P, ZNF548, ZNF567, ZNF568, ZNF570, ZNF582, ZNF594, ZNF613, ZNF619, ZNF629, ZNF675, ZNF724, ZNF761, ZNF772, ZNF783, ZNF790, ZNF84, ZNF841, ZNF850

Down-regulated or lower (250):
ABCB1, ACAT2, ACO1, ACOT13, ACSL1, ACSL4, ACSS2, ADAMTS9, ADCY1, AK5, AKR1A1, AKR1B1, AMN1, ANKRD30A, ANKRD9, ARAP2, ARL2, ARL4C, ATP6V1E1, ATP6V1H, ATRNL1, AUTS2, BAAT, BABAM2, BCL2,
BIRC3, BMP2, BPGM, BPHL, BRI3, C14orf132, C6orf52, CADM2, CCDC85A, CCN3, CCND3, CD44, CDC25B, CDH19, CDH7, CDKL2, CDKN1A, CEP15, CHMP1B, CMB9-22P13.1, CNR1, COMMD3, CPEB2, CPEB4, CPS1,
CPVL, CRACD, CREM, CSGALNACT1, CTSL, CTTNBP2, CUEDC2, CXCL1, CXCL5, CXCL8, CYB5B, CYP51A1, DDX59, DENND10, DHCR7, DPYSL2, DRAM1, DUSP4, EBP, EDARADD, ELMO1, ELOVL6, EML5, EPAS1, EPHA4,
EPHA7, EPM2A, ERG28, EVA1C, FADS1, FAM110B, FAM110C, FAT3, FDFT1, FDPS, FGFBP1, FHOD3, FLVCR2, FNIP1, FOXN3, FOXQ1, FTH1, FTH1P7, FXYD2, FZD8, GALK2, GDF15, GNPDA1, GOLGA7B, GPC6,
HCFC1R1, HERC5, HINT2, HMGCR, HMGCS1, HMOX1, HS1BP3, HSD17B7, HSD17B7P2, HSPA1A, HSPA1B, HTR1D, IDI1, IL18, IMPA2, INA, INSIG1, IRAK2, IRX2, ITIH2, JAM3, KCNJ2, KCNMA1, KCNS3, KIAA0513,
KLF10, KLF6, KYNU, LDLR, LHX8, LPAR1, LRATD2, LRRC20, LRRC28, LSS, LYPD1, MAGED4, MAP1LC3B, MAPK8IP2, MFF, MFHAS1, MICB, MMAB, MMP16, MOSPD2, MSMO1, MTRNR2L4, MVD, MVK, NALF2,
NCOA3, NCOA7, NEU1, NPC1, NPY1R, NSDHL, NTPCR, NTRK3, NUPR1, ONECUT2, OSGIN2, OTUB2, PAFAH1B3, PANK3, PAPPA, PCDH17, PCDH7, PCYT2, PDK3, PDP2, PHYH, PHYHIPL, PIEZO2, PIP4P1, PKIB,
PPARGC1A, PPP3CB, PRICKLE1, PRKAA2, PRKCH, PRUNE2, PSPH, PTP4A1, PTPRD, RAB27B, RAB29, RAB33A, RAB39A, RADX, RAPGEF5, RASGEF1A, RERG, RHOB, RHOQ, RP11-35N6.6, RP5-1187M17.10, RRAGC, RRAGD, SALL1, SC5D,
SCD, SCML1, SEPTIN3, SERPINB7, SERPINE2, SGTB, SH2D5, SHC3, SLC17A5, SLC2A6, SLC39A10, SMIM29, SNAP25, SNCA, SOCS5, SQLE, SQSTM1, STX3, SUSD2, SVEP1, SYT11, TCAIM, TDRKH, TENM3, TFAP2C,
THNSL1, TIMM10B, TLL1, TMEM170B, TMEM178B, TMEM47, TMEM97, TPP1, TPRG1L, TRIB3, TRIQK, TRPA1, TRPS1, TSC22D3, TUBA1A, UAP1L1, UBE2L6, UGT1A7, UGT1A9, UNC5D, USP32, UST, VCAN, XYLT1, ZNF143
